# CPC020 HCC515 6H-etomidate-10.0

Organism: Homo sapiens
Source: Enrichr library LINCS L1000 Chem Pert
Set type: genes differentially expressed after treatment with a drug or compound
Resource: https://clue.io/

Up-regulated or higher (70):
- CD207 (CD207 molecule)
- DENR (density regulated re-initiation and release factor)
- APOD (apolipoprotein D)
- ENPP1 (ectonucleotide pyrophosphatase/phosphodiesterase 1)
- APOC4 (apolipoprotein C4)
- BABAM2 (BRISC and BRCA1 A complex member 2)
- C11orf71 (chromosome 11 open reading frame 71)
- CCL19 (C-C motif chemokine ligand 19)
- CYTH1 (cytohesin 1)
- SSTR3 (somatostatin receptor 3)
- SLC3A2 (solute carrier family 3 member 2)
- CDC14B (cell division cycle 14B)
- ABHD2 (abhydrolase domain containing 2, acylglycerol lipase)
- NRIP1 (nuclear receptor interacting protein 1)
- BRCA2 (BRCA2 DNA repair associated)
- ARHGAP35 (Rho GTPase activating protein 35)
- CALCB (calcitonin related polypeptide beta)
- PLS3 (plastin 3)
- SIKE1 (suppressor of IKBKE 1)
- ALDH9A1 (aldehyde dehydrogenase 9 family member A1)
- SLC22A1 (solute carrier family 22 member 1)
- CCDC59 (coiled-coil domain containing 59)
- CCR3 (C-C motif chemokine receptor 3)
- POU5F1P4 (POU class 5 homeobox 1 pseudogene 4)
- CSGALNACT2 (chondroitin sulfate N-acetylgalactosaminyltransferase 2)
- CEP135 (centrosomal protein 135)
- PCM1 (pericentriolar material 1)
- B4GALT7 (beta-1,4-galactosyltransferase 7)
- RPL18 (ribosomal protein L18)
- TRIM13 (tripartite motif containing 13)
- ZNF821 (zinc finger protein 821)
- RETREG2 (reticulophagy regulator family member 2)
- RFPL2 (ret finger protein like 2)
- GIT2 (GIT ArfGAP 2)
- H4C4 (H4 clustered histone 4)
- ARL4C (ARF like GTPase 4C)
- ASH1L (ASH1 like histone lysine methyltransferase)
- TMEM230 (transmembrane protein 230)
- BOLA1 (bolA family member 1)
- TNFRSF4 (TNF receptor superfamily member 4)
- CD6 (CD6 molecule)
- PARP2 (poly(ADP-ribose) polymerase 2)
- CACNG5 (calcium voltage-gated channel auxiliary subunit gamma 5)
- RPL31 (ribosomal protein L31)
- ATF4 (activating transcription factor 4)
- ASGR2 (asialoglycoprotein receptor 2)
- REG1CP (regenerating family member 1 gamma, pseudogene)
- PPARG (peroxisome proliferator activated receptor gamma)
- AP1M2 (adaptor related protein complex 1 subunit mu 2)
- ABCE1 (ATP binding cassette subfamily E member 1)
- PSMA7 (proteasome 20S subunit alpha 7)
- CIRBP (cold inducible RNA binding protein)
- RGS5 (regulator of G protein signaling 5)
- PLXNA1 (plexin A1)
- KLHL21 (kelch like family member 21)
- CYP3A43 (cytochrome P450 family 3 subfamily A member 43)
- CDK10 (cyclin dependent kinase 10)
- RFX1 (regulatory factor X1)
- EPB41L1 (erythrocyte membrane protein band 4.1 like 1)
- DCTN5 (dynactin subunit 5)
- NQO2 (N-ribosyldihydronicotinamide:quinone dehydrogenase 2)
- CYLD (CYLD lysine 63 deubiquitinase)
- PRCP (prolylcarboxypeptidase)
- RAB27A (RAB27A, member RAS oncogene family)
- BCAN (brevican)
- PLOD2 (procollagen-lysine,2-oxoglutarate 5-dioxygenase 2)
- AP3S2 (adaptor related protein complex 3 subunit sigma 2)
- CDK17 (cyclin dependent kinase 17)
- CNTNAP1 (contactin associated protein 1)
- ERC2 (ELKS/RAB6-interacting/CAST family member 2)

Down-regulated or lower (97):
- CD63 (CD63 molecule)
- MOG (myelin oligodendrocyte glycoprotein)
- LOC145678
- ABCA1 (ATP binding cassette subfamily A member 1)
- ATF7IP2 (activating transcription factor 7 interacting protein 2)
- DTNA (dystrobrevin alpha)
- KDM4A (lysine demethylase 4A)
- KCNK5 (potassium two pore domain channel subfamily K member 5)
- TCP11L1 (t-complex 11 like 1)
- ABCA6 (ATP binding cassette subfamily A member 6)
- CPA2 (carboxypeptidase A2)
- INPP5B (inositol polyphosphate-5-phosphatase B)
- PRKX (protein kinase cAMP-dependent X-linked catalytic subunit)
- DOCK6 (dedicator of cytokinesis 6)
- COX7C (cytochrome c oxidase subunit 7C)
- KCND3 (potassium voltage-gated channel subfamily D member 3)
- CACYBP (calcyclin binding protein)
- RPA2 (replication protein A2)
- ITGB3BP (integrin subunit beta 3 binding protein)
- LHX1 (LIM homeobox 1)
- LOC100507619
- CPOX (coproporphyrinogen oxidase)
- HAVCR1 (hepatitis A virus cellular receptor 1)
- IGFALS (insulin like growth factor binding protein acid labile subunit)
- NR0B1 (nuclear receptor subfamily 0 group B member 1)
- SPICE1 (spindle and centriole associated protein 1)
- ARL4C (ARF like GTPase 4C)
- PPP2R5D (protein phosphatase 2 regulatory subunit B'delta)
- FPGS (folylpolyglutamate synthase)
- NTRK1 (neurotrophic receptor tyrosine kinase 1)
- MPZL1 (myelin protein zero like 1)
- DPF2 (double PHD fingers 2)
- CAD (carbamoyl-phosphate synthetase 2, aspartate transcarbamylase, and dihydroorotase)
- BICD2 (BICD cargo adaptor 2)
- SNHG20 (small nucleolar RNA host gene 20)
- SOS2 (SOS Ras/Rho guanine nucleotide exchange factor 2)
- NR0B2 (nuclear receptor subfamily 0 group B member 2)
- KAZN (kazrin, periplakin interacting protein)
- INO80B (INO80 complex subunit B)
- OSBPL7 (oxysterol binding protein like 7)
- SYNRG (synergin gamma)
- TLE6 (TLE family member 6, subcortical maternal complex member)
- LHCGR (luteinizing hormone/choriogonadotropin receptor)
- HUS1 (HUS1 checkpoint clamp component)
- XPNPEP2 (X-prolyl aminopeptidase 2)
- RAB11FIP2 (RAB11 family interacting protein 2)
- ITGA10 (integrin subunit alpha 10)
- IFNA14 (interferon alpha 14)
- PHKA1 (phosphorylase kinase regulatory subunit alpha 1)
- FGFR4 (fibroblast growth factor receptor 4)
- NPRL3 (NPR3 like, GATOR1 complex subunit)
- SIGLEC8 (sialic acid binding Ig like lectin 8)
- HUNK (hormonally up-regulated Neu-associated kinase)
- SLC25A4 (solute carrier family 25 member 4)
- TAPBPL (TAP binding protein like)
- BABAM2 (BRISC and BRCA1 A complex member 2)
- P2RY13 (purinergic receptor P2Y13)
- PSG3 (pregnancy specific beta-1-glycoprotein 3)
- BLMH (bleomycin hydrolase)
- HDC (histidine decarboxylase)
- CPNE6 (copine 6)
- ATP6V0A1 (ATPase H+ transporting V0 subunit a1)
- BNC2 (basonuclin zinc finger protein 2)
- POLD4 (DNA polymerase delta 4, accessory subunit)
- ERO1A (endoplasmic reticulum oxidoreductase 1 alpha)
- HOMER2 (homer scaffold protein 2)
- ABAT (4-aminobutyrate aminotransferase)
- DUSP7 (dual specificity phosphatase 7)
- USP15 (ubiquitin specific peptidase 15)
- NRF1 (nuclear respiratory factor 1)
- KIF3B (kinesin family member 3B)
- NOX4 (NADPH oxidase 4)
- CALU (calumenin)
- CASKIN2 (CASK interacting protein 2)
- PTMA (prothymosin alpha)
- ALDH3A2 (aldehyde dehydrogenase 3 family member A2)
- DHX38 (DEAH-box helicase 38)
- IL27RA (interleukin 27 receptor subunit alpha)
- OAS1 (2'-5'-oligoadenylate synthetase 1)
- PTPRC (protein tyrosine phosphatase receptor type C)
- IVD (isovaleryl-CoA dehydrogenase)
- HSPG2 (heparan sulfate proteoglycan 2)
- KNG1 (kininogen 1)
- COLGALT2 (collagen beta(1-O)galactosyltransferase 2)
- BCAR3 (BCAR3 adaptor protein, NSP family member)
- MAP3K7 (mitogen-activated protein kinase kinase kinase 7)
- PTPN21 (protein tyrosine phosphatase non-receptor type 21)
- LEPR (leptin receptor)
- PRR5 (proline rich 5)
- TFCP2 (transcription factor CP2)
- KIDINS220 (kinase D interacting substrate 220)
- RBKS (ribokinase)
- IGFBP6 (insulin like growth factor binding protein 6)
- FSD1 (fibronectin type III and SPRY domain containing 1)
- PDE6G (phosphodiesterase 6G)
- ABCA5 (ATP binding cassette subfamily A member 5)
- RAC2 (Rac family small GTPase 2)
